Organism: Homo sapiens
Source: Enrichr library L1000 Kinase and GPCR Perturbations
Set type: genes differentially expressed after knockdown, knockout, mutation or overexpression of the named gene
Resource: https://clue.io/

Up-regulated or higher (300):
ABCB9, ABCF2, ACOT11, ADORA1, AGAP2, AGK, AKAP1, ALDH4A1, ALX3, AMOT, ANAPC1, ANKRD26, ANKS1B, AQR, ARMC9, ARSD, ATG4B, ATXN2L, AZGP1P1, B4GALT6, B9D2, BAZ1B, BBC3, BLTP1, C13ORF41,
C19orf73, C3orf36, C5, CAMK4, CAMSAP1, CBFA2T2, CCDC33, CCN1, CCN2, CCNE2, CCR6, CDC7, CEACAM6, CEBPA, CEP162, CIB2, CLCN5, COX10, CPLX2, CPSF4, CRYAA, CRYBB2P1, CSNK1D, CYLC1, CYP7B1,
DAGLA, DCAF4, DCAKD, DDAH1, DEAF1, DHRS12, DHX30, DLGAP1, DMC1, DNAH2, DPF1, DRC4, DSCC1, EEF1A1, EIF4H, ELAVL3, ELK4, ELMO2, EPHA5, EPO, ESPL1, ESRRA, F11, FABP2, FAM86B1,
FAM90A1, FANCA, FANCL, FAS, FBXL14, FBXO22, FBXW10B, FER1L4, FGF23, FKBP4, FKBP6, FLJ11710, FLJ20712, FOXO4, FSTL4, GABRA4, GMEB2, GON4L, GPR137, GPR162, GPR32, GPR45, GPR50, GPR75, GPX5,
GUCY1B2, GUCY2F, HDLBP, HLCS, HMX1, HOXB3, HPCAL4, HS2ST1, HSPA4, HUWE1, IFRD1, IGF2R, IKZF2, IL23A, INTS14, ISG20L2, KAZN, KCNC4, KCNG1, KCNK1, KIAA0509, KLF8, KLHL12, KRT19P2, KRT37,
KRT38, LARGE1, LARP4B, LCT, LIM2, LINC00474, LINC02249, LOC257152, LOC441601, LPAL2, LRPPRC, LSR, LUC7L2, MADD, MAP2K5, MAP3K2, MAP3K7, MAPK11, MAPK8IP2, MARS1, MC1R, MCM3AP, MDM2, MEN1, MGC2889,
MLL4, MLLT10, MMP1, MOB1A, MON2, MR1, MSH6, MTOR, MVB12B, MYBBP1A, MYEF2, MYF5, MYO7B, MYOG, NAT10, NEUROD6, NF1, NFKB1, NMT1, NPAT, NPHP4, NR0B2, NSUN7, NUP50, NUP54,
NYX, OCRL, OR7C1, OR7E24, OTUD7B, PCDHGA9, PCNX2, PDE4DIP, PDE8A, PEX5, PFN1, PI4KB, PIDD1, PIK3C3, PIN4, PIP5K1A, PLEKHH3, PLXNB1, POLG, PPIA, PRAMEF12, PREX2, PRKACG, PRKAR1B, PRKCH,
PRKN, PRUNE1, PSEN1, PSG11, PVT1, QSER1, RAB11B, RAB3GAP1, RABGGTA, RAD51B, RAD54L, RALGAPA1, RAP1GAP, RARB, RCE1, RECQL4, RHO, RIPPLY3, RMND5B, RNASEH2B, ROS1, RPL18, RPL41, RPL7A, RPL9,
RPS10, RPS18, RPS23, RPS28, RPS3A, RPS4X, RRH, S100A5, S1PR2, SAA3P, SHBG, SLC18A3, SLC49A3, SLC4A5, SLC5A12, SLC6A2, SNRNP200, SPRY4, SSTR4, STAG3L4, SURF2, SYT5, SZT2, TAF2, TAF7L,
TAOK2, TBC1D1, TBC1D13, TBC1D29P, TBCD, TBX4, TCF7, TECTA, TEX41, THAP4, TIMM10B, TM9SF4, TMEM59L, TMPRSS2, TNIP2, TOE1, TONSL, TOR1A, TP53TG1, TPT1, TRAV8-3, TRIM48, TRIP11, TRPV5, TTLL5,
TTTY2, UGGT2, ULBP1, URB1, USP21, USP29, USP39, USP49, VAC14, VAV3, VPS13D, VSX1, VWA7, WDR77, XCR1, YIPF4, YME1L1, ZFP64, ZNF10, ZNF280A, ZNF335, ZNF75D, ZNF79, ZNF813, ZNF839

Down-regulated or lower (300):
AANAT ABCB6 ABCC8 ABHD8 ACSM1 ADAMTSL4 ADGRB1 AFF3 AMACR ANGPT4 ANKRD40 ANXA2P1 ARR3 ART1 ASMT ATP5F1A ATXN1 ATXN7L1 BEAN1 BLVRA C10orf88 C12orf43 C22orf31 C5AR2 CABP5
CAMKK2 CARD10 CASZ1 CAVIN3 CBLB CCAR2 CCDC57 CCDC85B CCL24 CDC23 CDH22 CDK5R2 CDKN2A-AS1 CDX4 CHD9 CHML CHRNB2 CIITA CLOCK CLTCL1 COQ7 CREBBP CRHR2 CROCC CRX
CSNK1A1 CTDSPL CTIF CTNNA1 CXCR1 CYLD CYP2A7P1 DCAF7 DCHS2 DDX28 DDX51 DENND6B DOCK5 DRD4 DUSP7 DYRK1A EEF1AKMT2 EIF4ENIF1 EMC3 EMSY ERAP2 ERBB3 ERC2-IT1 FARS2 FEM1C
FER FGF16 FGF8 FLJ13224 FOXA2 FOXE3 GALK1 GATA1 GEMIN7 GFER GFRA2 GFRA3 GGA3 GINS4 GIPR GOLGA2 GPATCH1 GPR39 GRIN2C GRM1 GRM7 GUCA1B GUCY1A2 H1-1 H3-3B
H3-4 H3C8 HES2 HFE HHLA2 HMOX2 HNRNPM HOXC13 HRH1 HTR3B HTR5A HUS1 IFT38 IGHG1 IGLV6-57 IGSF6 INSRR ITSN1 IVD KCNH4 KCNK10 KDM4C KDM8 KIF22 KLF17P1
KLHL29 KNOP1 KPNA6 KRT33B KRT8 KRT85 KSR1 KYAT1 LENEP LILRB4 LINC01565 LINC01711 LIPC LMX1B LOC100130741 LOC100287483 LRRC1 LRRC14 LRRN2 MAP7D3 MAPK4 MED18 MELTF MGAT5 MICAL2
MIIP MINDY2 MKS1 MRPL52 MRPS10 MRTFA MSN MSX2 MT4 MTF1 MTNR1A MTNR1B MTRF1L MTSS2 MYO1C MYT1 N4BP2L2-IT2 NAA60 NAA80 NBR2 NCAPH2 NEUROG1 NME6 NOCT NOS1
NPAS1 NPRL3 NRG1 NT5M NUBP2 OGFOD2 OGFRL1 OPA3 OPRL1 OR2H1 P2RX3 P4HA2 PAGR1 PANK3 PAX1 PCDHA5 PCDHB13 PCYT1B PDCD1LG2 PDE6G PDIA6 PDPK1 PDXDC1 PFKL PHACTR4
PHLPP1 PKNOX1 PLCB2 PPP2R5D PPP4R2 PRDM8 PRO2964 PRR14 PRR34 PRSS23 PRSS53 PSME3IP1 PTCH2 PVR PYGL PYY RAB30 RAB35 RAB40C RAPGEF2 RARA RASAL2 RASSF1 RBM34 RBMS2
RECQL5 RFX2 RIOK2 ROR1 RS1 RSPH6A RUNX2 RUSC2 RXFP3 SBNO1 SCLY SCN7A SEC14L3 SEC22A SGSM3 SKA1 SLC25A22 SLC26A1 SLC38A7 SLC66A1 SLC66A3 SLC6A7 SNRNP27 SNRNP35 SNTB2
SOX12 SP2 SPN SSTR1 STX2 STXBP6 TAAR5 TAT TBC1D22A TEDAR TEX28 THAP11 THRA TMEM238L TMPRSS5 TNR TNRC6B TOMM70 TOP3A TPSD1 TPSG1 TRAFD1 TRMO TRPC2 TRPM3
TSR3 TUBA3C TUBD1 UBE2D2 UNKL USP14 VCPIP1 VEZT VGLL4 VIM VPS33A VPS53 WDR25 WDTC1 WNT6 ZNF174 ZNF205-AS1 ZNF280B ZNF516 ZNF609 ZNF614 ZNF668 ZNF764 ZNRF4 ZSCAN2

Gene set: STK38L knockdown 96h HA1E
